Gene set: Mat1a KO mouse GSE63062 sample 2941
Species: Mus musculus
Database: Enrichr library Gene Perturbations from GEO
Study: GSE63062
Set type: genes differentially expressed after knockdown, knockout, mutation or overexpression of the named gene
Resource: http://www.ncbi.nlm.nih.gov/geo/

Up-regulated or higher (368):
6430706D22Rik, Abcb1a, Abhd2, Ackr3, Acot1, Acot10, Acot9, Acsl4, Adsl, Afp, Akr1b1, Akr1b7, Akr1c18, Aldh3a2, Amacr, Ankrd33b, Anxa13, Apcdd1, Aprt, Aqp4, Arfgap3, Arl2bp, Asns, Atf3, Atp6v0e2,
Aurka, B4galt6, Bag2, Bcam, Bex1, Bex4, Bicc1, Birc5, Blnk, Blvrb, Btc, Btg2, C9orf72, Ca2, Ca4, Calml4, Casp1, Cav1, Cavin3, Cbr1, Cbr3, Ccdc80, Ccl2, Ccl20, Ccn5,
Ccna2, Ccnb1, Ccnb2, Ccnd1, Ccng2, Cd14, Cd200, Cd2ap, Cd34, Cd44, Cd68, Cd83, Cd9, Cdc20, Cdh17, Cdk1, Cdkn1a, Cdpf1, Cenpa, Ces2c, Cgref1, Chac1, Cib2, Cidea, Cidec,
Clca2, Cldn7, Cln6, Cnih4, Col1a1, Col1a2, Col3a1, Col4a1, Col4a2, Col5a2, Comtd1, Coq8b, Cox8b, Cpe, Csn3, Csprs, Csrp2, Cstb, Cxcl10, Cxcr4, Cyb5r1, Cybb, Cyp17a1, Cyp2a5, Cyp2b13,
Cyp2b9, Cyp39a1, Cyp4a10, Cyp4a12a, Cyp4f16, D17H6S56E-5, Ddit3, Ddit4, Ddx19a, Dnase1, Dpysl3, Duoxa1, Dynlt1a, Dyrk3, E430024C06RIK, Ect2, Eeig1, Egfl6, Egln3, Elapor1, Elovl7, Emcn, Emp1, Epcam, Eps8l3,
Esam, Esm1, Ets2, Fabp2, Fabp4, Fabp5, Fabp6, Fads3, Fgf21, Fgfrl1, Fst, Fstl1, Fundc1, Gabrb3, Gadd45a, Galk1, Galns, Gars1, Gbp6, Rgs16, Gdf15, Gm3579, Gm7334, Gnai1, Gpc1,
Gpc3, Gpx2, Gpx3, Gpx7, Gsta1, Gsta2, Gsta4, Gstm2, Gstm3, Gstm5, Guca2b, Guk1, H19, H2-T11-ps, H2-T13, H2ac23, Hacd2, Hao2, Hddc2, Hexb, Hilpda, Hsd3b1, Hspa1b, Hspb1, Idh2,
Ier3, Ifi202b, Ifi27l2b, Ifrd1, Ift57, Igf2, Igfbp1, Igfbp3, Igfbp6, Igh-VJ558, Il33, Inmt, Isyna1, Itga6, Itm2a, Josd2, Jpt1, Kcne3, Kcnj8, Kctd17, Klf6, Krt20, Krt23, Lcn2, Ldhb,
Lgals1, Lgals3, Lgr5, Lhpp, Lig1, LOC100503923, Loxl1, Lpl, Lxn, Ly6d, Mad2l1, Maff, Maged2, Mal, Maoa, Map4k4, Mat2a, Mcm6, Meg3, Mettl23, Mettl28, Mfge8, Mgp, Mgst2, Mki67,
Mmp12, Mme, Mogat1, Mogat2, Morc4, Mrps6, Ms4a7, Mt2, Mthfd2, Nat8, Nat8f5, Ndrg1, Nenf, Ngf, Nkd1, Nlk, Npdc1, Nqo1, Nucb2, Nupr1, Olig1, P4ha1, Pafah1b3, Parp16, Pax8, Pbk,
Pcna, Pcp4l1, Pde6d, Pigp, Pkm, Pak1, Plaat3, Plat, Pmm1, Pold4, Ppic, Prdx2, Prim1, Prom1, Prss8, Psat1, Psph, Ptgds, Ptgr1, Pthlh, Ptpn14, Pttg1, Pvr, Pycr1, Rab20,
Rab34, Rbp1, Rcan2, Rcn2, Rdh9, Ren1, Rgs2, Rhbdf1, Rhbg, Rhoc, Rhoj, Rhox5, Rian, Rnase1, Rpl17, Rrm2, S100a11, S100a6, S100g, Samd4, Sat1, Scara3, Cd36, Scd2, Sdcbp2,
Selenom, Sema3c, Serpinb1a, Serpinb6a, Serpinb6b, Serpinb9h, Serpinh1, Sfrp2, Sp5, Sgms1, Spp1, Slc1a2, Slc1a4, Slc22a29, Slc22a3, Slc2a1, Slc39a4, Slc48a1, Slc7a7, Slc7a9, Smim3, Snhg11, Snrpd1, Sox4, Sparc,
Sparcl1, Spats2, Sprr1a, Srxn1, Stmn1, Sult1e1, Sult2a2, Syce2, Tagln2, Tax1bp3, Tceal8, Tceal9, Tff3, Tgtp1, Timp1, Timp3, Timp4, Tmem71, Tmem98, Tmprss2, Tnfrsf12a, Tnfrsf19, Tnfsf13, Tpm4, Trib3,
Tspan8, Tuba1a, Tuba8, Tubb6, Twf2, Uap1l1, Ubd, Ube2c, Ugt2b38, Usp18, Vbp1, Vil1, Vnn1, Blm, Wnt4, Ybx3, Zdhhc20

Down-regulated or lower (232):
Ttpa, Ugt2a3, Cyp2c50, Cbs, Atp11a, Hsd3b2, F11, Slc3a1, Tm7sf2, Mat1a, Usp25, Pon1, Bmp2, Pygl, Cd177, Dio1, Cyp2c54, Bcl7c, Tbc1d24, Mustn1, Ass1, Hc, Helz2, Fn1, Rtp3,
Mug3-ps, Stab2, Dpyd, Pex39, Glyctk, Fggy, Cd207, Cyp3a25, Pik3r4, Ms4a3, Cd5l, Adh4, C8b, Mpo, Proz, G0s2, Cpn2, BC089597, Klkb1, Mug1, Amdhd1, C9, BC024137, Cxcl13, F13a1,
Sidt2, Serpinf1, Slc17a2, Ppm1m, Trp53inp2, Cyp7b1, Unc13b, Ltf, Nlrp6, Ppbp, Baat, Slc25a47, Ugt3a1, Acnat2, Nat8f2, Prkar2a, Sfxn1, C6, Mup10, Cimip3, Elovl2, Dmbt1, Crp, Mup7, Epha2, Serpina3n,
F7, Cyp2c70, Saa3, Slc17a1, Pank1, Pigr, Cyp2c37, Cps1, Cadps2, Clec4g, Cyp7a1, Ca5a, Ngp, S100a8, Gfra1, Nr1h4, Pbld2, Clec4f, Masp2, Reln, Kcnn2, Slco1a4, Cyp2j5, Gdf2, Tkfc,
Saa2, Hao1, Iah1, Glb1, Fabp7, Tm7sf3, Gnat1, Ifitm6, Cyp2c29, Clpx, Gldc, Ubr3, Uroc1, Abhd14b, Tecr, Susd4, Pdcd4, Ccnf, Dsp, Fcna, Slc22a30, Ttc39c, Selenbp1, Cmah, Camp,
Tmem250, Nfia, Itih1, Slc38a3, Slc10a1, Cfhr1, Hsd3b5, Fgf1, Fahd1, Ehd3, Abcb11, Mbl2, Tirap, Asic5, Sdr42e1, Cadm4, Ptprd, Sqle, Vsig4, Mpdz, Gdf10, Cyp8b1, Idi1, Slc25a23, Adamdec1,
Igf1, C1rb, Cyp2c23, Elovl3, BC023105, Chil3, Plekhb1, Bco2, Cfhr2, Arap2, Apon, Dhcr24, Zfp445, Elane, Ecm1, Saa1, C8a, Ddx3y, Hsd17b2, Mup3, Marco, Raet1a, Cyp4f14, Eif2s3y, Prg4,
Wfdc2, Sema4g, Cebpa, Dct, Cyp2f2, Slc25a42, Xdh, Akr1c6, Cxcl12, St3gal5, Tfr2, Slco1a1, Otc, AI317395, Cd163, Sds, Amy1, Slc22a7, Apoa5, Perp, Pglyrp2, Msmo1, Adi1, Dhcr7, Nat8f1,
Hamp, Rbpms2, Celsr1, S100a9, Ugt2b1, Arg1, Aspdh, Sgce, Cyp2d13, Dnase2a, Serpina3k, Slc41a2, Gsto1, Wfdc21, Aqp8, Lpgat1, Tmem19, Serpine2, Nox4, Lrp1, Mcm10, Tcf21, Hmgcs1, Ctsg, Sult3a1,
C1s1, Pglyrp1, Hal, Sult5a1, Plac9, Tat
